CPC017 MCF7 24H-nafadotride-10.0
Homo sapiens, Enrichr library LINCS L1000 Chem Pert

Set type: genes differentially expressed after treatment with a drug or compound
Resource: https://clue.io/

Up-regulated or higher (41):
HUNK, COPZ1, IDUA, ERG, L1CAM, KCNQ2, SPICE1, TBC1D1, PGAM1, MLEC, DTX2, LOX, MVB12B, CPD, TAPBPL, ACAA2, KCNA2, EXT1, MLNR, CHML, PRAF2, NCR1, HSPG2, CXCR4, CCNC,
SIGLEC8, PLCE1, UBR7, INTS9, MBNL1, ACSF2, CEP76, IL16, AFF1, PRPF4, CHAC1, POLR2I, SLC25A13, KRT6A, ITGA5, YME1L1

Down-regulated or lower (15):
ADGRB3, BAHD1, CASP10, CCDC33, CD7, CHRNB1, CPS1, CPS1-IT1, DHRS2, DOK4, EVA1B, FBXO38, GYPA, HHEX, UFM1
